GSE131425_2_v_3_arg2_mouse
Mus musculus (genes given as human orthologs), Harmonizome dataset RummaGEO Gene Perturbation Signatures

arginase 2 wildtype mouse room air ( wt ra strain c57/129 lung /variation vs arginase 2 knockout mouse hypoxia ( arg2ko hyp strain c57/129 lung /variation arg2 / (RummaGEO, )

Study: GSE131425
Link: https://rummageo.com/term-search?q=GSE131425
Set type: gene perturbation
Association: gene-gene perturbation associations by differential expression of genes across RNA-seq samples from NCBI GEO
Measurement: gene expression by RNA-seq

Decreased expression (1024):
ASXL1, DNAH3, SEMA6D, FNBP1, CCDC187, HUWE1, AGL, PGLYRP2, TCOF1, PAX5, ACKR5, B4GALNT1, LNX1, CHD8, SRGAP3, TEC, ARID3B, ADSS1, DLEC1, RASAL3, IGSF6, CD247, MBP, HHIP, ST8SIA6,
IRF5, PAG1, RNASE6, IL18RAP, JUN, KIAA1549, ABCA2, MYZAP, NRROS, PDE8B, LRRC71, SMAP2, ARHGAP15, SSH2, MCC, CAPN13, ITPKB, RELT, CFAP58, RUNX3, CD37, BACH2, DNAAF1, KCNN4, WNT7A,
IL6ST, TNFRSF1B, ZDHHC9, EFHB, SAMHD1, LY9, MS4A2, CYBRD1, DPYSL2, VWA8, POU2AF1, LGALS12, JAKMIP1, EZR, SAFB2, PITPNC1, CD4, COL4A6, RETN, ATXN7L1, CEP170B, CD7, OSBPL6, NUAK2, RNF144A,
ARSB, CLEC3B, KRT18, MAP3K9, HYDIN, EPAS1, VCAM1, PER1, IMPDH1, SYNE2, LSP1, KRT19, SEC14L3, AIM2, PTPN3, ERICH3, DRC5, VDR, WIZ, KIF19, GMFG, RASA3, KCNK12, CLUH, WDR72,
PLEKHA6, PLBD2, POU2F2, MYCBPAP, UNC45B, LST1, CARMIL2, KIF21B, LAT, CYP2S1, PGGHG, ALDH5A1, KLHL6, PLIN4, MYOF, SUPT6H, CD52, SLC26A2, TGFB1, SELPLG, FFAR1, MYB, CCDC180, PIK3CD, GRB14,
GRP, ARHGAP21, NFATC2, NUP214, FCHO1, MYH7, EFS, FCGBP, CD2, SLC25A23, ABCA4, AKNA, SASH3, PLD4, DGAT2, RASGRP1, ZMIZ2, TTYH3, EPHA1, RAVER2, TPPP3, LTB, FZR1, PTPRCAP, ITGAM,
RUNX2, PDK2, SELE, COL6A2, APOC2, ELMO1, ZC3H4, IGFBP6, EFNB2, PTAFR, CFAP251, MINK1, PIGR, LRRC4C, GPRC5A, ADGRF5, AFF3, PTPN6, NSG2, CFAP43, ATP1A3, CD79B, TREML2, TMEM215, GPRC6A,
FRMD6, EIF3B, ADCY1, CFAP65, PCED1B, TMEM132C, BMP6, KCNJ3, TTC7A, AUTS2, RAB36, BFSP2, CD300LB, LRRC10B, EDN3, RIPOR2, ATP7B, ARHGEF1, OLFML2A, HIVEP3, NR3C2, TLN2, POGZ, RPRML, RUNX1,
IGFBP4, TRAF3IP3, KMT2A, RHOF, SLAMF6, CAMK1D, EGR3, FAM3D, MYL7, AHNAK2, TYRO3, ZC3H6, CNN1, GPR174, PTPN22, BDKRB1, CFAP44, STAT5A, PTBP1, RAB11FIP4, NEURL3, ACSS1, CTSE, TACC2, IRF8,
CYP19A1, PKP3, NMNAT3, HMBOX1, ARHGAP32, WFDC2, PLVAP, BCL11A, CFAP46, ACOX2, ALDH2, AFF2, CDHR3, ZNF641, RASAL1, SH3RF2, PLXDC1, RAP1GAP2, SUSD1, CHD4, DIO1, SP2, ACSF2, DENND2B, ATP2B4,
ARHGEF10L, KANK4, VCL, STK10, TGFBR3, DEUP1, PTK2B, MYO3B, CD3G, STAT4, SLC11A1, ARHGEF37, ITPRID1, CCL5, FXYD1, MATK, IRAG2, CDH22, SLC27A1, PLEKHA7, CABCOCO1, HCLS1, KIAA2012, GPR171, C1orf162,
TTC34, DENND1C, TLR9, ZNF385A, BIN2, THEMIS, MTHFD1, MEF2D, GATA5, NGEF, ROBO1, MISP3, CFAP70, ACAT1, SYNM, PIH1D2, ADAP1, HR, TRAM2, C1orf87, ITGB7, PSTPIP1, THEMIS2, BCAS3, NR4A1,
RBM38, CCDC88B, RSPH1, CRACR2A, HLA-DMB, MYH9, FGD3, MARCHF1, MUC5B, CERS4, CDHR4, FIBIN, CDCA7L, ATP6V1C2, GALNT12, PCDHA6, ATP6V1B1, SLC39A4, MED16, REL, CA3, CCR7, HOGA1, RGS14, SNX20,
CHST1, TGFBI, MAML3, TUBA8, CCDC146, NXPE3, S100A6, SPATA18, CSK, ASCC2, IQGAP2, PTPN13, SERPINB10, SHISA5, TEX9, PROB1, IRS1, ZNF609, GLP1R, NIN, LYPD2, SMARCC2, ATP2A3, ANGPTL1, RNF44,
TGM3, LEP, CFAP74, DOCK4, NCKAP1L, MAP4K1, PAQR7, ZNF831, ALOX5, HCFC1, GYS1, SELP, CCDC88C, LRRC26, PTPRC, CBL, LAT2, ELF4, BLK, IFI27L2, ENG, VAMP1, CXCR5, FOSB, CD8B,
PDE4A, HMGA1, ARHGEF12, TAGAP, DNAI3, ARHGEF18, RAC2, CD82, SYNPO2, SKAP1, NFIC, TRO, NCF2, FCRLA, KIAA0040, IL16, ZNF608, SPINK5, SLC5A12, FGF18, TLL1, WDR6, XYLT1, CLCF1, AMPD3,
HERC3, RPS6KA1, HCST, TLN1, ANK2, IRF4, EPHA2, GLI2, PLBD1, CBX7, NFAM1, STON2, EME2, IL17RA, IGFBP3, THBS1, ANKMY1, MARK2, CYP4B1, INSYN2B, TM9SF4, PCNT, EDNRB, CYP2E1, CSF1R,
ZSWIM4, C1QTNF2, COL5A1, CCDC40, PLCH2, DOCK8, ATP2B2, SF3A2, BPIFA1, SLC9A2, CD22, EOMES, HAGHL, DOCK11, IL21R, FRRS1, CLN6, CFAP221, ADRB2, ZNF697, C22orf15, SYK, ZFP36L2, KLRK1, PDZD2,
ANKRD63, MZB1, PENK, PLB1, LIMD2, ACE2, ARID1A, SLC9A9, KCNH3, KCNC3, SEMA6A, CD8A, ADGRG1, PRF1, MTSS2, USP2, DIS3L2, VIPR1, PHACTR1, MYH7B, SPIB, POU6F1, TRIL, TET3, PREX1,
SLC38A1, PIEZO2, MUC20, CDIP1, FCER2, PCDH1, TUBB4A, SCML4, COTL1, DENND4A, SUFU, GZMB, CCR3, KLHDC9, DGKG, C19orf38, MYO10, GLIS2, HVCN1, MAST3, CDKL1, CD3E, PRR33, MUC5AC, GALNT6,
THNSL2, CD5, CRYBG1, NAV2, VAV1, MORN1, HPGD, IL27RA, CORO1A, KIT, KMO, SELL, IRF2, CD96, PPL, BEX2, MTHFD1L, MSN, FBRS, PACSIN1, TTC28, GRAMD4, FASLG, CDK18, ITGA3,
IL12RB2, CTDSPL, IKBKE, CXCR4, CARNS1, REC8, TRAF3IP2, PLCH1, DOK3, RUBCNL, PACS1, POLA2, BCORL1, MYH6, PLCB2, ARHGEF26, SP100, MGST2, MYBBP1A, SPATA13, TSPAN32, SEMA4D, ZNF512B, IQSEC1, FMNL1,
PCK1, AK9, LAX1, MOB3A, FAM162B, CHD2, SPAG17, TBX21, CD79A, SIDT1, SPINT2, RCSD1, KCNK2, TLR5, ITGB2, PPP1R1A, NKG7, CROCC2, CFAP54, ZNF703, FHAD1, COL23A1, CD48, TRPV6, GPR183,
ACOXL, IL10RA, NOTCH2, ITPR3, SLCO2A1, EVI2B, ATP8B4, MTA3, ECT2L, EHD4, NR4A3, ARHGAP4, SLC7A4, ADGRL3, CD300A, SLC35B2, NCF1, SCARA3, SLC22A23, TMEM131L, SRCAP, BPIFB1, TESPA1, BCL11B, SEPTIN1,
NCR1, CHD7, TENM4, CA4, EPSTI1, SORD, GRAMD2B, RFX8, FAM78A, GALNS, LRP4, DYNLT4, KRT15, MICAL2, ATP2C2, HS3ST1, DNAH10, TP53, SRRM2, HCK, PITPNM1, LEF1, PTPN7, DPT, ATF3,
HLA-DOB, CCDC87, GSG1L, GMIP, TXNRD3, GZMA, DNAH1, KCNQ5, ZYX, GNA14, SLC35E3, GIGYF1, CARD6, ZNF592, ITGA4, SEPTIN6, CCDC170, SBK1, SLC25A25, CCKAR, TCF3, SH2D2A, ADIPOQ, SAMD5, HCRTR2,
NCF4, ECE1, LRRC17, FAT2, ADAMTS14, IKZF3, CHAD, CISH, B3GNT2, STK4, ZC3H12D, ZNF385B, FNDC9, CLDN4, SERTAD1, CIRBP, ARHGAP45, ANKRD44, ABCC3, GPR132, RAB37, S1PR5, PPP1R12B, DPYSL5, TMEM8B,
UNC79, LINC02560, PLCL2, ARHGAP30, PTPRO, MRTFA, MAML2, ARHGAP25, TTC39A, TNFRSF13C, ACAA2, SCN4A, SRGAP1, SH2D4A, POR, PIK3AP1, SETBP1, KLRG1, CD19, INPP5J, ELF5, FHL3, RHOH, TIAM1, CDH13,
ELOVL1, TSKU, MMP9, DOT1L, BAZ2A, TNFRSF13B, FGR, ACAP1, SCUBE1, ADCY8, MLXIP, HAAO, CD72, KDR, ITGB1BP2, SLC27A6, GGA2, LCK, CCDC78, CGN, CLEC12A, MARCO, BIN1, XKRX, GM2A,
CD300LG, SEMA4A, LDHB, BLNK, PLCG2, PTPRS, FSD2, PFKFB3, GHRL, BAG6, MAP1B, ZNF710, CDON, RPSA, SLC9A7, ESR2, TNXB, APLNR, ADAMTS20, FGFR2, MYLK, DOCK2, TBC1D10C, DRC7, KCTD14,
C21orf58, MYO1H, CRIM1, AGBL2, MAB21L4, S100A14, TSPAN7, MCOLN2, ABCD1, PDK1, PATJ, PRICKLE2, PRKCE, SDC3, KIF26B, RARA, RSPH14, VARS1, PSD4, SYTL3, GRIA1, CYP1A1, IKZF1, FAM107B, ARMC3,
CORO7, RPS16, DCHS1, RASSF5, CARD11, PIR, CTSW, FGD2, PLXNA1, TRIM7, FXYD3, ACVRL1, ABHD12, C20orf96, DNAH5, FUS, TXK, ADAMTSL5, PLA2G7, C14orf180, RERE, CUX2, STAP1, P2RX6, PXDN,
SAP130, DCXR, SLA, CALCOCO2, DISP1, PLIN1, LCP2, BBOX1, CX3CR1, SLC16A9, RASA4, USP36, VWA3B, MDC1, ZNF687, FRY, SLCO5A1, TTC21A, FCMR, SMOC1, DIAPH1, BRD4, ETV5, GRK2, MICAL1,
PPP1R9B, NUP210, SLC16A11, SHANK2, DUSP5, APBB1IP, EXPH5, DUSP2, AZIN2, CR2, IL9R, BANK1, ITGAX, CD244, TSPAN18, HLA-DOA, COL6A3, RASGEF1B, OSBPL3, CACNA1I, DAPP1, ADAMTS9, DNAH6, DENND4B, SLC25A10,
DTX1, GRAP2, PPRC1, ANO1, NPTX1, SORL1, SGSH, BTLA, GABRD, EVPL, CPM, OXR1, SLC24A4, MLPH, VILL, SERPINA9, TNIK, ANKRD11, CDC42EP2, LAPTM5, MYO1F, SLAMF7, LRRC23, IL2RB, ITGAD,
ACTC1, DNAH9, TNK2, NCKAP5, KHDRBS1, GSTO1, SLC7A10, TNS3, FYB1, ARHGAP9, PLEKHO2, GRAMD1B, SLC14A1, ARG2, LMNTD1, PRDM1, RGS6, HILPDA, CRTAM, PCDHAC2, GNAO1, DNM1, CSF2RB, GPSM3, ETS2,
TMEFF2, CD6, CRLF3, DLL4, ECHDC3, DNAI2, STAC2, CALCR, GOLM2, CORO6, SREBF2, CSRNP1, DSPP, BRI3BP, RGS22, DRC11, ERN1, PIK3R5, ZNF474, ABI3BP, IPCEF1, H6PD, TSPOAP1, PARVG, PRRC2C,
TNRC18, RALGPS2, CHST15, EFCAB6, FMO1, ADH7, ACSM1, ARHGDIB, DSG2, FBXL13, TIPE2, MYO1G, RASSF4, GPR18, FNDC1, LY6D, CLIC6, AGAP2, KNDC1, CSF3R, PNPLA2, KCNK5, PTPN18, ZNF827, WAS,
TCEA3, EPHX2, HGF, FERMT3, IGF1R, MVB12B, EML2, ITK, CYTH4, SAMD3, BTK, FYCO1, CLSTN2, ELAPOR1, PNKD, PRKCB, ADRB1, TRRAP, CHST2, IL7R, PGAP6, ITGAL, HMGCS2, CACNA1E, HPN,
PTCH1, LY86, EMILIN2, CNP, TOB2, EFHC1, FAAH, ZNF318, LGALS3BP, HAMP, STXBP2, GNG2, PRSS50, PRSS12, TMEM121B, SOX11, CAND2, SETD1A, ODAD4, OTX1, CD28, PIK3CG, VAMP2, LRRN3, TRPM6,
SPRY4, C10orf62, RGS9, KCNAB2, CYFIP2, CAMK2A, TMEM132D, PITPNM2, CD180, COL17A1, ABCC1, FOXK1, WDFY4, ITPRIP, CLIC3, SATB1, LRRC74B, CX3CL1, KDM6B, PADI2, GTF2I, ACKR4, CYP2F1, ABL1
